PI3K
Homo sapiens, PROGENy, top 500 responsive genes

Method: consensus signature learned from many pathway perturbation experiments; genes are ordered by significance

Genes that rise when the pathway is active (94):
- MCAM (melanoma cell adhesion molecule): weight 5.13
- SLC18A1 (solute carrier family 18 member A1): weight 4.65
- C5orf52 (chromosome 5 open reading frame 52): weight 12.24
- LINC02915 (long independently transcribed non-coding RNA 2915): weight 5.81
- MIR1915HG (MIR1915 host gene): weight 4.95
- INO80C (INO80 complex subunit C): weight 4.11
- ARSJ (arylsulfatase family member J): weight 7.06
- ALG14 (ALG14 UDP-N-acetylglucosaminyltransferase subunit): weight 4.42
- MAP1B (microtubule associated protein 1B): weight 7.02
- SSR1 (signal sequence receptor subunit 1): weight 3.65
- ATG5 (autophagy related 5): weight 3.21
- MTMR2 (myotubularin related protein 2): weight 3.65
- GLIPR1 (GLI pathogenesis related 1): weight 6.69
- PELO (pelota mRNA surveillance and ribosome rescue factor): weight 2.43
- MYPN (myopalladin): weight 4.47
- GCLM (glutamate-cysteine ligase modifier subunit): weight 7.82
- DNAJB11 (DnaJ heat shock protein family (Hsp40) member B11): weight 5.97
- TRAC (T cell receptor alpha constant): weight 3.81
- ATG4A (autophagy related 4A cysteine peptidase): weight 4.08
- DCAF4L1 (DDB1 and CUL4 associated factor 4 like 1): weight 3.61
- GLA (galactosidase alpha): weight 5.65
- CRYBG1 (crystallin beta-gamma domain containing 1): weight 6.99
- CALM1 (calmodulin 1): weight 4.51
- ELAC2 (elaC ribonuclease Z 2): weight 2.79
- OPA3 (outer mitochondrial membrane lipid metabolism regulator OPA3): weight 2.19
- PTS (6-pyruvoyltetrahydropterin synthase): weight 5.10
- LINC00052 (long independently transcribed non-coding RNA 52): weight 3.87
- OSGIN1 (oxidative stress induced growth inhibitor 1): weight 3.40
- DOLPP1 (dolichyldiphosphatase 1): weight 3.13
- NHS (NHS actin remodeling regulator): weight 4.33
- SPCS3 (signal peptidase complex subunit 3): weight 4.24
- USB1 (U6 snRNA biogenesis phosphodiesterase 1): weight 2.74
- TUBB2B (tubulin beta 2B class IIb): weight 5.49
- SAR1A (secretion associated Ras related GTPase 1A): weight 3.04
- KCNG4 (potassium voltage-gated channel modifier subfamily G member 4): weight 4.03
- CKAP4 (cytoskeleton associated protein 4): weight 3.80
- HEATR3 (HEAT repeat containing 3): weight 4.75
- MAPRE1 (microtubule associated protein RP/EB family member 1): weight 3.71
- VCP (valosin containing protein): weight 3.86
- SERPINH1 (serpin family H member 1): weight 4.65
- SEC61A1 (SEC61 translocon subunit alpha 1): weight 3.71
- FKBP14 (FKBP prolyl isomerase 14): weight 4.27
- TAF13 (TATA-box binding protein associated factor 13): weight 5.00
- NRXN3 (neurexin 3): weight 3.39
- ABCD3 (ATP binding cassette subfamily D member 3): weight 4.70
- FAM20B (FAM20B glycosaminoglycan xylosylkinase): weight 3.06
- SKIDA1 (SKI/DACH domain containing 1): weight 3.38
- TMEM167A (transmembrane protein 167A): weight 4.67
- PUS7L (pseudouridine synthase 7 like): weight 3.27
- AADAT (aminoadipate aminotransferase): weight 4.10
- PCYT1A (phosphate cytidylyltransferase 1A, choline): weight 2.89
- SUFU (SUFU negative regulator of hedgehog signaling): weight 2.51
- SAR1B (secretion associated Ras related GTPase 1B): weight 3.71
- MMP8 (matrix metallopeptidase 8): weight 3.52
- ACTR3 (actin related protein 3): weight 3.06
- PSMD1 (proteasome 26S subunit, non-ATPase 1): weight 4.68
- TSLIG1 (tRNA splicing ligase complex subunit 1): weight 4.33
- KPNA3 (karyopherin subunit alpha 3): weight 3.68
- ENAH (ENAH actin regulator): weight 3.56
- MLLT11 (MLLT11 transcription factor 7 cofactor): weight 6.31
- SEC23A (SEC23 homolog A, COPII component): weight 3.26
- TIGAR (TP53 induced glycolysis regulatory phosphatase): weight 7.99
- IPPK (inositol-pentakisphosphate 2-kinase): weight 2.99
- NDUFAF5 (NADH:ubiquinone oxidoreductase complex assembly factor 5): weight 2.27
- HSPA5 (heat shock protein family A (Hsp70) member 5): weight 5.58
- SEC23IP (SEC23 interacting protein): weight 2.73
- TMEM100 (transmembrane protein 100): weight 5.93
- WSB2 (WD repeat and SOCS box containing 2): weight 3.94
- BANK1 (B cell scaffold protein with ankyrin repeats 1): weight 3.05
- PASD1 (PAS domain containing repressor 1): weight 2.14
- HYOU1 (hypoxia up-regulated 1): weight 4.74
- XPO6 (exportin 6): weight 2.98
- ENSA (endosulfine alpha): weight 2.37
- EIF4G1 (eukaryotic translation initiation factor 4 gamma 1): weight 3.84
- KIF5B (kinesin family member 5B): weight 3.11
- AP1G1 (adaptor related protein complex 1 subunit gamma 1): weight 2.53
- CNOT9 (CCR4-NOT transcription complex subunit 9): weight 2.73
- CLOCK (clock circadian regulator): weight 3.12
- SLC6A6 (solute carrier family 6 member 6): weight 3.92
- AGFG1 (ArfGAP with FG repeats 1): weight 2.62
- EFNB2 (ephrin B2): weight 6.09
- HCCS (holocytochrome c synthase): weight 3.60
- ARL6 (ARF like GTPase 6): weight 3.67
- ULBP2 (UL16 binding protein 2): weight 4.25
- SURF4 (surfeit 4): weight 3.64
- CALU (calumenin): weight 3.74
- MRPL42 (mitochondrial ribosomal protein L42): weight 3.43
- POLR3G (RNA polymerase III subunit G): weight 4.84
- ACTG2 (actin gamma 2, smooth muscle): weight 3.37
- INTS6L (integrator complex subunit 6 like): weight 3.48
- ATP8A2 (ATPase phospholipid transporting 8A2): weight 2.07
- TUBB6 (tubulin beta 6 class V): weight 6.59
- BPNT2 (3'(2'), 5'-bisphosphate nucleotidase 2): weight 2.42
- MPDU1 (mannose-P-dolichol utilization defect 1): weight 2.46

Genes that fall when the pathway is active (406):
- MLANA (melan-A): weight -9.99
- PMEL: weight -6.59
- FAXDC2: weight -12.42
- HSD17B8: weight -8.60
- CTSF: weight -9.17
- SPSB3: weight -6.53
- ATP6V1G2 (ATPase H+ transporting V1 subunit G2): weight -7.24
- TYR: weight -5.08
- GNPTG: weight -6.97
- INPP5K: weight -4.53
- WDR31: weight -3.94
- PEX11G: weight -4.45
- DHRS12: weight -3.41
- NT5M: weight -3.92
- PAEP: weight -3.80
- CREB3L4: weight -9.10
- UBALD2: weight -9.99
- ING4: weight -7.70
- DERL3: weight -4.03
- KRTAP19-1: weight -6.88
- SLC27A1: weight -8.33
- APOC1: weight -5.06
- CCDC25: weight -4.34
- FCGRT (Fc gamma receptor and transporter): weight -6.17
- CDK5RAP3: weight -5.25
- NENF: weight -2.86
- DNAI4: weight -3.63
- YBX2: weight -4.42
- TFDP2: weight -5.67
- AMIGO1: weight -6.00
- CA14 (carbonic anhydrase 14): weight -4.84
- CBX7: weight -6.44
- CRYL1: weight -7.33
- RPS29: weight -5.84
- SMIM19 (small integral membrane protein 19): weight -7.21
- FBXO25: weight -7.03
- TNNI3: weight -3.67
- S100A1: weight -3.99
- TTC12: weight -3.18
- THNSL2: weight -4.32
- GAA: weight -5.37
- BAAT: weight -3.56
- CTDSP1: weight -5.57
- COQ8A: weight -6.39
- FCMR: weight -4.93
- TBC1D15: weight -5.41
- TSNARE1: weight -2.43
- TMEM42: weight -7.99
- MYL5: weight -5.24
- GEMIN8: weight -4.13
- WIPI2: weight -3.15
- MST1: weight -4.99
- TRIM63: weight -5.53
- CFAP68: weight -3.33
- MFGE8: weight -5.90
- HSBP1L1: weight -6.89
- FHIT: weight -4.62
- RGS10: weight -3.88
- GLI4: weight -3.10
- VAMP5: weight -4.36
- CYTL1: weight -4.87
- TPPP: weight -2.54
- CAMLG: weight -5.80
- PSMG3-AS1: weight -8.01
- CIRSR: weight -5.02
- DNAL4: weight -4.45
- LRRC23: weight -3.29
- METTL27: weight -4.55
- SLC26A4: weight -3.74
- AEBP1: weight -4.09
- CREBRF (CREB3 regulatory factor): weight -10.45
- CCDC28A: weight -8.06
- BEGAIN: weight -4.20
- COMMD6: weight -3.46
- ZSCAN2: weight -3.16
- NR2E1: weight -2.72
- ZNF554: weight -2.67
- MRPL10: weight -4.87
- ZNF76: weight -2.79
- FBXO44: weight -4.00
- GAREM2: weight -4.09
- CPXM1: weight -4.04
- ZNF396: weight -2.54
- MROH6 (maestro heat like repeat family member 6): weight -4.42
- CRBN: weight -6.90
- ARL2: weight -4.91
- PPP1R26: weight -3.72
- RNF44: weight -5.73
- RTN2: weight -7.49
- ACBD4: weight -3.21
- WHRN: weight -5.15
- TRAPPC6A: weight -6.96
- GUSB: weight -2.82
- FAM149A: weight -3.47
- SLC41A3: weight -3.55
- TAB1: weight -2.77
- BRI3: weight -4.98
- ETHE1: weight -4.94
- MIA: weight -3.12
- ABTB1: weight -2.69
- BPHL: weight -4.11
- SLIRP-OT1: weight -2.25
- HMGCL: weight -6.52
- KLHL24 (kelch like family member 24): weight -9.93
- TCN2 (transcobalamin 2): weight -3.53
- ZMYND12: weight -5.43
- GIT1: weight -3.09
- METTL25B: weight -3.91
- TMEM187: weight -4.76
- TMEM129: weight -4.44
- CHMP1B: weight -5.07
- ESRP1 (epithelial splicing regulatory protein 1): weight -5.18
- COA5: weight -4.99
- WDR45: weight -5.47
- LETMD1: weight -6.59
- NBR1: weight -4.61
- ZNF862: weight -5.38
- ABCD4: weight -2.33
- C12orf76: weight -5.29
- CDIPTOSP: weight -3.88
- ITGA10: weight -4.32
- EAPP: weight -5.24
- TESK2: weight -4.78
- SLC25A26: weight -3.05
- IGBP1: weight -6.00
- WDR48 (WD repeat domain 48): weight -3.48
- GIGYF1 (GRB10 interacting GYF protein 1): weight -1.87
- PYCARD-AS1: weight -3.75
- ALDH6A1: weight -6.22
- ZNF212: weight -2.20
- AMDHD1: weight -6.74
- YPEL1: weight -4.77
- CLBA1: weight -2.39
- COG4: weight -3.83
- UCN: weight -3.72
- APOE: weight -2.45
- TNFRSF14: weight -5.18
- BCKDHA: weight -5.79
- OXLD1: weight -3.71
- RGS11: weight -1.68
- GPM6B: weight -4.98
- PLA2G6: weight -2.60
- KLRC3: weight -4.64
- ENGASE: weight -3.09
- C6orf52: weight -2.89
- TTYH1: weight -3.68
- MUTYH: weight -3.45
- CHMP2A: weight -4.95
- REPS2: weight -4.42
- NSG1: weight -4.91
- OCA2 (OCA2 melanosomal transmembrane protein): weight -5.80
- VPS11: weight -3.41
- SEPTIN3 (septin 3): weight -3.92
- RFPL2: weight -2.09
- RPS28: weight -2.80
- ETV2: weight -2.39
- SPACA9: weight -3.01
- CUEDC2: weight -4.01
- ACVR2B: weight -2.93
- C2orf81: weight -2.41
- FOLH1B: weight -3.00
- HPS4: weight -2.79
- C22orf46P: weight -2.54
- ACTMAP (actin maturation protease): weight -4.55
- BMF: weight -15.94
- CBY1: weight -2.43
- ERMARD: weight -4.40
- GPR143: weight -3.12
- SLU7: weight -5.66
- DDX25: weight -2.32
- PAIP2: weight -3.10
- TEKT3 (tektin 3): weight -2.52
- GGT7: weight -2.23
- SLC5A2: weight -1.93
- RGL2: weight -4.63
- GSTZ1: weight -3.68
- ZNF233: weight -3.22
- ABHD14B: weight -6.06
- RAMP2: weight -2.20
- MYO5C: weight -4.88
- MLPH: weight -6.24
- BCL7A: weight -3.82
- AZGP1: weight -5.63
- SYCE2: weight -3.40
- FBXO31: weight -2.75
- A2M: weight -4.13
- CYB5D2: weight -6.02
- MIMS2: weight -7.77
- ZNF197: weight -2.41
- CYP4V2: weight -3.81
- FAAH: weight -2.54
- SPATA20: weight -4.74
- DNAH2: weight -1.96
- TRPM1: weight -3.76
- NOA1: weight -4.69
- ST6GALNAC2: weight -8.31
- ASMTL (acetylserotonin O-methyltransferase like): weight -4.20
- IFT88: weight -4.06
- TSG101: weight -3.42
- ZNF446 (zinc finger protein 446): weight -2.02
- ARSD: weight -2.88
- NFKBIL1 (NFKB inhibitor like 1): weight -2.81
- OSBPL5: weight -3.44
- GRN: weight -7.05
- HSD3B7: weight -4.94
- GRHPR: weight -3.32
- SURF1: weight -3.21
- GGACT: weight -1.85
- ASIC1: weight -2.76
- ATG14: weight -5.73
- CDK18: weight -4.20
- FAM228B: weight -7.72
- AAMDC: weight -2.82
- C2orf68: weight -4.19
- RPS15A: weight -3.00
- TRIM4: weight -3.10
- HEBP1: weight -4.27
- NIPSNAP1: weight -3.81
- BTBD8: weight -4.53
- DMKN: weight -4.42
- HINFP: weight -3.38
- SUMF2: weight -4.29
- ZNF704: weight -3.84
- TMEM91: weight -3.20
- POPDC1-AS1: weight -2.87
- CCNB1IP1: weight -5.43
- NATD1: weight -5.14
- MCRIP1 (MAPK regulated corepressor interacting protein 1): weight -3.57
- ZNHIT3: weight -3.03
- USE1: weight -3.03
- ZNF528: weight -2.95
- PRSS54 (serine protease 54): weight -2.47
- SETDB1: weight -2.58
- ITM2C: weight -3.21
- PHETA1 (PH domain containing endocytic trafficking adaptor 1): weight -2.56
- TRIM66: weight -2.20
- SAMD13: weight -5.33
- H2AC25: weight -5.56
- HACL1: weight -5.78
- FBLN7: weight -4.40
- CALCOCO1: weight -6.15
- ENKD1: weight -3.01
- H1-10: weight -5.76
- WDTC1: weight -2.27
- PCOLCE: weight -4.29
- RPP25L: weight -3.97
- ADHFE1: weight -5.52
- ARSG: weight -7.69
- JUP (junction plakoglobin): weight -5.67
- PCMTD1: weight -4.31
- EIF4B: weight -4.20
- LRRN4CL: weight -5.06
- PGAP3: weight -3.02
- UBXN1: weight -2.18
- MMUT: weight -3.63
- AZIN2: weight -3.43
- SP2: weight -1.73
- EFHC1: weight -4.29
- SLC25A34: weight -2.24
- SYF2: weight -2.77
- JMY: weight -6.83
- ATP8B2: weight -3.29
- C5: weight -4.75
- NR1D2: weight -6.24
- PMM1: weight -3.57
- LRRIQ3: weight -2.23
- D2HGDH: weight -2.74
- APBB1: weight -1.82
- CLCN6: weight -2.83
- PIGV: weight -3.91
- TSPAN7: weight -4.44
- PPP1R35: weight -3.30
- FKBP10: weight -2.66
- ARSL: weight -3.18
- FBXL20: weight -4.65
- HAUS5 (HAUS augmin like complex subunit 5): weight -2.14
- ZFP41: weight -2.00
- ZNF32: weight -3.90
- PYCARD: weight -5.60
- FRAT1: weight -5.96
- TKFC: weight -2.38
- CTBS: weight -3.52
- MAP1LC3A (microtubule associated protein 1 light chain 3 alpha): weight -5.67
- CEP68: weight -3.75
- TLCD5: weight -2.95
- FNDC10: weight -3.94
- KLHDC2 (kelch domain containing 2): weight -7.31
- PAN2: weight -4.17
- INO80B: weight -2.94
- LCMT1: weight -2.44
- NR1H3: weight -4.65
- SLC60A1: weight -1.83
- TMEM101 (transmembrane protein 101): weight -3.57
- PAOX: weight -1.64
- TXNIP: weight -14.10
- BBS2: weight -5.12
- PARD6A: weight -2.43
- BRD3: weight -2.76
- GPX4: weight -4.39
- VPS51: weight -3.91
- PMS2P1: weight -3.06
- DNPH1: weight -3.36
- PIGZ (phosphatidylinositol glycan anchor biosynthesis class Z (Gwada blood group)): weight -3.39
- SNX9: weight -7.33
- ACAD10: weight -1.88
- NUDT2: weight -2.82
- LZTFL1: weight -3.00
- C10orf95: weight -2.11
- TFR2: weight -1.57
- BBS1: weight -2.69
- OGDHL: weight -2.71
- ATP6AP2: weight -2.35
- ABCG5: weight -2.31
- MBP: weight -3.16
- RAB6B: weight -2.27
- DIPK1B: weight -2.23
- LEKR1: weight -2.12
- GHDC: weight -3.47
- ACCS: weight -3.87
- BRD8: weight -2.82
- HDAC11 (histone deacetylase 11): weight -2.32
- DHX40: weight -5.34
- UBL7: weight -3.42
- RETREG2: weight -3.77
- DNAAF3: weight -2.84
- PCYOX1L: weight -5.34
- IDUA (alpha-L-iduronidase): weight -1.86
- KANK3: weight -2.39
- ACTR1B: weight -2.21
- NIT1: weight -2.62
- ARPIN: weight -2.37
- FUZ: weight -2.17
- HLX: weight -4.60
- ZDHHC4: weight -2.31
- OS9: weight -3.52
- HRK (harakiri, BCL2 interacting protein): weight -2.09
- DSCR8: weight -3.30
- DMAC1: weight -4.16
- KCTD2: weight -1.89
- RAB17: weight -4.39
- CCDC78: weight -2.91
- ANKRD13C-DT: weight -3.58
- HDAC5: weight -3.67
- SPATA7: weight -5.61
- GLB1L: weight -2.35
- BAIAP3: weight -1.46
- CAPN3: weight -5.81
- STON1: weight -8.82
- VAMP2: weight -2.45
- RMND1: weight -4.00
- ZNF277 (zinc finger protein 277): weight -3.14
- ANXA2R: weight -4.02
- CCNDBP1: weight -5.69
- HTR2B: weight -4.79
- ZCWPW1: weight -1.72
- RING1: weight -2.25
- BBS4: weight -3.33
- PIWIL4: weight -3.57
- WASHC2C: weight -4.86
- BSDC1: weight -2.41
- STARD3: weight -1.91
- RANBP10: weight -1.85
- BOD1L1: weight -2.90
- NAPRT: weight -2.42
- SPATA17: weight -3.22
- TBX19 (T-box transcription factor 19): weight -2.42
- CLCN7: weight -2.19
- TGIF2: weight -2.96
- RXRB: weight -2.01
- HBP1: weight -4.67
- PMS2P3: weight -2.18
- CCDC140: weight -2.07
- RPL22: weight -2.15
- STK16: weight -2.07
- FBXW4: weight -2.94
- ARIH2OS: weight -4.81
- GDPD5: weight -4.28
- APOD: weight -4.47
- NUCB1 (nucleobindin 1): weight -3.69
- TMEM86A: weight -2.99
- JOSD2: weight -3.06
- CFAP43: weight -1.31
- ZNF311: weight -2.67
- POLR1D: weight -3.63
- IL17D: weight -3.75
- PAQR6 (progestin and adipoQ receptor family member 6): weight -3.32
- DUSP22: weight -4.16
- PDZD4: weight -2.46
- FOXO4: weight -2.79
- ZFTRAF1: weight -1.82
- FOXF2 (forkhead box F2): weight -3.76
- WBP2 (WW domain binding protein 2): weight -3.15
- YPEL3: weight -7.03
- CSNK1D: weight -3.47
- ZC3H10: weight -1.99
- WDR91: weight -2.92
- ZCCHC9: weight -3.36
- RWDD2B (RWD domain containing 2B): weight -3.55
- EIF3H: weight -2.54
- SHC2: weight -3.12
- MIEF2: weight -3.80
- MMEL1: weight -2.18
- UBL3: weight -4.78
- TTLL1: weight -4.01
- PIM1: weight -7.22
- SWT1: weight -4.22
